# FZD7 knockdown 96h HCC515

Organism: Homo sapiens
Source: Enrichr library L1000 Kinase and GPCR Perturbations
Set type: genes differentially expressed after knockdown, knockout, mutation or overexpression of the named gene
Resource: https://clue.io/

Up-regulated or higher (300):
RARS2, EPB42, PPIEL, AMELX, LARGE1, GSK3A, GHR, DROSHA, HES2, SORBS3, IGF2R, GLP1R, MANBA, KIF25, HES1, CIRSR, FAF1, PLD1, PRPF18, SHOX, RET, SP3P, PCDH11X, GOLGA1, CELF3,
CCDC70, PCDHGB5, MLLT11, TRPM8, NEU3, PDPR, FSHB, GPR88, H2AC15, SDK2, MLXIP, ZSCAN12, SLC20A2, PLSCR2, LMO1, AQP5, NUDT7, STEAP1, RPS5, OPTN, CCDC92, GALNT10, SLC18A3, LYN, BMP15,
BAG4, ZNF778, STXBP5L, PAGE4, CCKAR, RHEB, NRSN2, MCHR1, CCDC57, HOXC8, DDI2, BZW2, TMEM127, RAD23A, CSTA, KLK14, C1orf35, ACSL6, GNPTAB, DIPK2B, SIAH1, PDK3, TIE1, DMWD, ZSWIM1,
LOC646934, ATXN3L, CILP, CD3D, ANO10, HLA-DQB2, SPAG11A, RUNX2, NKX2-2, SSX7, OPRM1, MID2, MSC, ABCB4, HTR4, LOC100131298, RBP3, CACNA1B, TSSC4, ZNF480, NPY6RP, UPF2, PCDHA5, FAM224A, APBA2,
PSEN2, GNAT3, SPTBN4, PTPRB, APBA3, ZNF446, TM9SF3, HRH3, KRTAP5-8, CCR7, PPM1H, PARVB, RBM12B-AS1, GPX5, THTPA, RASGRP2, TMEM59L, CPLX2, RPP38, SUCLG1, MRPS2, ITFG1, TNPO2, RHO, KLHL36,
ADGRV1, SLC24A1, TNP1, ZNF211, LENEP, ABO, H3C11, PDCD11, SETD1A, CRYBB2P1, HNRNPL, MUSK, CPNE7, PFKFB1, RBM28, P2RX6, NPRL3, PDX1, ARSB, CXCR1, TNFRSF10D, TUB, EFR3B, PRDX2, TSPAN2,
MMP16, LOC100130741, HAUS2, SNN, TAS2R7, TAAR2, SLC6A11, MAP6D1, MCF2L2, DBP, FRG1, SYTL2, UNKL, RBPJL, EXOC6B, TACR1, PPP1R2C, EXOG, GJA9, ABCB6, LHX3, ROM1, KCNK10, ADD2, SMARCD2,
ADRB2, KLHL22, FGF6, PTCH2, NGB, PCDHA2, HRH4, FOXE1, SYN2, TBX5, PTCD1, GCK, HTR1B, FCGR1A, GRIN2B, CASP2, TUBA8, SYNGR4, GCNT4, RFPL1S, KLF8, MEGF8, ALS2CL, HROB, RAP2B,
YBX3, SCAI, MS4A2, THAP3, PTPN13, PCDHGB6, ABCB11, COL11A2, DCTN2, POU3F1, RBM19, ODAM, KCNC3, BAHD1, RINT1, HCRT, LOC100294145, UBIAD1, RBM26, COL3A1, GH1, BRAP, TULP1, SEMA6C, ALX4,
PNLIPRP2, VPS50, PROX1, CEP72, IFNA10, NUP88, ATP6V0A2, CNOT4, CIITA, MAGEC2, ACKR5, CDKL5, TAPT1, NPPA, MECR, BTRC, PHF7, KRT33A, KIR3DX1, HOXB1, FAM86C1P, TRPM6, LBX1, CRYGA, VDAC1,
PKD1, PRY, ARMCX4, EMC6, INE1, HECTD4, LAMB4, LOC441601, DIP2A, LHX5, VPS26C, TFDP3, GNAT1, CCDC82, MYOZ2, PRO2012, APBA1, LOC100131825, TEX28, TMEM120B, ZSCAN5A, CAND2, FKBP6, MRPS30, KEL,
ACHE, CHD9, MINK1, PHTF1, CROCC, PTENP1, BTBD7, NRGN, SP2, TRIM44, TTC3, CNGB1, FOCAD, HSPG2, OR12D2, PLEK2, KSR1, BRME1, IKZF2, PAK5, KCNA2, DAPK2, CRYBA2, TRPC5, OR3A2

Down-regulated or lower (300):
ACADVL, ACO2, ADAMTS6, ADAMTS8, ADGRB3, ADK, AGBL3, AIPL1, AKAP13, AMMECR1, ANAPC10, ANGPTL8, ANKRD12, AP3B1, AP4E1, AQP3, AREG, ARIH2, ARPC4, ARTN, ASCL1, ATRNL1, ATXN3, B3GALT4, BLOC1S1,
BRCA2, BRPF1, BTC, C11orf71, C1QTNF1, C3orf36, C9, CALML3, CARF, CASP7, CCDC121, CCDC177, CCDC25, CCNC, CCNP, CDC16, CEBPE, CELP, CFAP20, CFDP1, CHMP1B, CKS2, CLDN14, CMKLR1, COPS7A,
CSRP1, CYCS, CYP1A1, CYP2C8, CYP4A22, CYTH2, DACT1, DENND6B, DENR, DERL1, DESI2, DPY19L1, DRC3, DSTNP2, DVL1, DYM, E2F5, ECEL1, ECH1, EFHC2, EIF2B5, EPS15, ERI3, EVI5, FAM131A,
FAM131B, FAM13C, FAM204A, FBXO4, FER1L4, FEZF2, FGF18, FLJ21369, FNBP1L, FOXA1, FOXN1, FRAS1, FSTL4, FUCA1, FZD9, G6PC1, GJA5, GNL2, GOSR2, GPR107, GPR17, GTF2H2B, GTF2H3, GUCA1A, GUCA1B,
H2AZ1, H2BC15, H3C1, H3C3, H3C8, H4C1, H4C11, HAND2-AS1, HDLBP, HNRNPA3P1, HPCA, HPCAL1, HSP90B1, HTR6, IFNA1, IFNA5, IL12B, IL12RB1, IL17RC, IL2, ILRUN, INTS6, IREB2, IRGC, ITGA2,
IZUMO4, KCNAB3, KCNJ1, KCNK13, KIAA0040, KIF1C, KLRA1P, KRTAP5-9, KRTAP9-9, LCK, LDAH, LOC100130354, LOC100507619, LPAR3, MAGEC3, MAK16, MAP3K14, MAPKAPK3, MAPKAPK5-AS1, MATCAP2, MBIP, MBNL2, MC5R, MED4, MERTK,
METTL16, METTL4, MIA2, MICB, MICU1, MRPS10, MS4A4A, MTNR1A, MTRF1L, MUC2, MYO1B, MYO7B, N4BP1, NCAPG2, NCKAP1L, NDUFS1, NOL9, NPHS1, NPPB, NR5A2, NRXN2, NSUN6, NSUN7, OR2F2, OR2J2,
OR6A2, OR7E87P, PAPSS2, PCDHB17P, PCDHB8, PCID2, PCYT1A, PDE4DIP, PDE6H, PDGFD, PDSS2, PEX5L, PF4V1, PHF3, PIGP, PLA2G6, PLEKHA5, PLEKHM1, PLK3, PMS2P3, PNPO, POLR2J, POLR3G, POU3F4, PPARA,
PPIP5K2, PPM1F, PPP2R5D, PPP4C, PPP4R4, PRKAA2, PRLH, PRND, PRR14, PSMC3IP, PSME4, PTPRJ, PTTG2, PURG, PYGM, RAD9A, RASA2, RASGRP3, RBFA, RCC1, REC8, RELA, RFC1, RFX5, RGP1,
RGS10, RMND5B, RNASEH2A, RNF17, RSPH14, RUVBL1, SAYSD1, SCAF11, SCAMP1, SCFD1, SCN1B, SIGLEC8, SKIC2, SLC1A5, SLC30A4, SLC39A1, SLC39A9, SLC5A12, SMAD3, SMARCA5, SMG5, SMG7-AS1, SMYD2, SPAG7, SPAST,
SPATA1, SPHK1, SPIDR, SPIN1, SPO11, SPTLC2, SPTLC3, SQSTM1, SRRT, SRSF11, SSTR2, ST6GALNAC5, SZRD1, TBCCD1, TBCD, TES, TIGD6, TINAGL1, TM9SF1, TNFAIP1, TOR1A, TRA2A, TRAM2, TRNAU1AP, TTLL7,
TTTY2, TUBB7P, TXK, TXNL4B, UBE2L3, UMOD, USP11, USP53, UTP14C, VPS54, WWC1, YES1, ZBTB48, ZCCHC4, ZFP30, ZIC1, ZNF207, ZNF335, ZNF355P, ZNF362, ZNF440, ZNF609, ZNF674, ZNF80, ZNHIT1
